Organism: Homo sapiens
Source: Harmonizome dataset Sci-Plex Drug Perturbation Signatures
Set type: drug perturbation
Association: gene-drug perturbation associations by differential expression of gene following drug perturbation
Measurement: gene expression by RNA-seq

Increased expression (500):
KRT8, KRT18, MAP7, CENPF, KRT81, GAPDH, ALDH1A1, PTPRM, NRCAM, HSP90AA1, SMYD3, FLNB, SPTBN1, ENO1, CAVIN1, TOP2A, GCLC, MTUS1, UGDH, BMAL2, NR3C1, MTDH, DOCK10, EPB41L1, GLIS3,
ACTN4, BAZ1B, LMNA, ASPH, PDS5A, FTL, HIPK2, CYP24A1, ANXA2, FLNA, PBX1, THADA, MYO1E, CUEDC1, BRCA1, SMC1A, POLK, ATAD2, NRF1, ANXA1, ARID1B, BRMS1L, PKP4, HIF1A, MYOF,
KATNBL1, CNTN1, PCDHB16, CLTC, MCU, AKR1C3, PARN, PDS5B, TOP1, NEBL, PRICKLE2, POLR1A, ZFHX3, CERT1, NSD2, TMOD3, XRCC5, PMEPA1, ANKRD17, BBX, NUP107, MAP4, NRP1, BLM, DDX56,
PDE4B, PRRC2B, LRRFIP1, KPNB1, DNM2, ALDH3A1, POLA1, HSP90AB1, TRIO, LRP5, SEMA3C, ARHGAP18, RPL28, ASH1L, RNF115, KCMF1, ACTG1, RBFOX3, IQCB1, UACA, PTPRA, MSI2, ASXL2, SMC6, CPLX2,
PDE1C, NEMF, MYH9, PHGDH, CSTF3, CPT1A, SLC35F3, ZC3H3, PA2G4, LARGE1, MLLT10, ADNP, GPC6, PDE10A, EFTUD2, TAGLN2, RNF216, MARK3, CTBP2, ADAM10, AAK1, IRF2BPL, EGLN1, SRPK2, MED13L,
PHC3, UIMC1, CD2AP, HELLS, AFG2A, NOL10, COL4A5, IPO7, NR6A1, PLCH1, SETX, MACROH2A1, KIF14, HDAC2, NUP153, BDP1, STXBP4, MDN1, WDHD1, NPAS2, AKAP13, ARHGDIA, MPG, SNX27, TASOR2,
ACACA, ELF3, EXOC4, DIAPH3, ATL2, SMC4, TPI1, TNFAIP8, EIF4G1, EPB41, EIF3H, MSRB3, PAICS, EIF5B, ACLY, IRAK1, BUD23, MAP3K3, PLEC, HECTD4, PBX3, HJURP, SCAI, REPS1, QKI,
EIPR1, AGO2, UQCC1, ATRX, RABGAP1L, CAPN2, NRIP1, TCERG1, CENPE, CDC42BPB, KIF18B, BMPR1A, TIMELESS, MGST1, CDK6, NAA25, GPC1, ARHGAP35, TNRC6B, CHCHD3, SLC25A16, ZNF618, ZMYND11, CHST11, ZNF644,
STX8, SPC25, COA1, SH2D4A, TBC1D4, LIMS1, PILRB, ZNF281, SRBD1, SENP1, CEMIP, BPTF, NIPBL, CTTN, ZNF367, SPIDR, AP1G1, SLC39A11, CENPP, EDN1, DCAF1, PLCD3, ZZZ3, RPL38, POLR2A,
VPS54, NUMB, PPP1R12A, PTBP2, SFXN5, MUSK, SUPT16H, ECPAS, MAP4K3, VKORC1L1, METTL16, RBMX, NDUFAF6, CEP128, PRIM2, PUM2, MMS22L, DTD1, PARD3, RPH3AL, RAD51B, LCLAT1, EIF4G2, GPS1, FOXO3,
MYO5A, PIR, ZGRF1, PTPN11, URGCP, TMEM131, CLASRP, ALDH3A2, ZCCHC7, ATXN10, CDK5RAP2, JADE1, MARCHF7, PON2, MLEC, LGALS3BP, FTO, USP47, DNAJA1, SRSF10, CASP8AP2, HSPBP1, NSUN6, MGST3, NF1,
PSPC1, NCAPG, CHN1, EPAS1, SMAD6, SCLT1, PNPT1, PLEKHA6, ASTN2, IGF2BP2, PPP1CA, EML1, NLK, SPATS2, FNBP4, NETO2, BAZ2A, MTCL1, CLSTN1, AKR1C2, RHOBTB1, FAM133B, PPP2R5E, POLDIP3, VPS53,
AP1S3, SNX24, TUBB4B, ELOF1, PITRM1, ABLIM1, BICD2, BRIP1, EIF4B, RNF121, TSC2, DTL, ATG16L1, HSP90B1, PGAP2, TTC8, CLASP2, URB1, SCAF11, RRM1, CNTLN, TNRC6A, NFIA, HNRNPU, NCOR1,
FUBP1, MYO10, ETFA, IPO9, SPOP, MTCH2, NPLOC4, DCLK2, VGLL4, ENAH, PALB2, CCDC142, SIK3, PDE4D, UBL4A, KIF4A, UBE2N, FAR1, ABTB2, CMIP, EIF3B, WNK1, EIF3A, MYO19, SSR2,
DHX36, HS2ST1, EIF4A3, PCNA, NDRG3, SLC23A1, CDKL1, SPG21, MCM6, IQGAP1, SEPTIN10, FAF1, UBR4, CNOT10, MED24, DDRGK1, AKR1B10, VRK2, AP1M2, NEO1, ABL1, SEPTIN9, CWC27, CMSS1, HROB,
ERC1, PROC, AKAP10, CERS6, KDM5A, UBE2D2, AGTPBP1, SCFD2, SHTN1, DCTN1, GPHN, PABPC1, RCC1, ARIH1, KDM2A, EP300, WDR11, KPNA6, UBE2E3, ZNF75A, UNG, HOOK3, ARB2A, PTCD3, PPARGC1A,
DHX8, SRSF7, ERBIN, NFIB, CDKL5, PSMC2, ATM, BRF1, REEP3, EIF6, HECW1, PELI1, RHOC, PTPN12, ACAP2, UBE2G2, EPB41L2, EGFR, TUFM, RBBP7, LIN9, TCF7L1, TNRC18, VPS45, TMEM135,
CLINT1, RGS17, GANAB, LARP1, BRCA2, RPN1, UBE2G1, ATL3, COL4A4, CTCF, ZNF121, UTY, MBNL1, OAZ1, TFRC, CREB1, TBCD, TMEM41B, GTF2E2, LRCH3, EIF5AL1, ARL2, PRKAG1, CDR2, TBC1D1,
MYO9A, GNAQ, TMEM181, RAP1A, DIAPH1, CERK, ITPRID2, ZC3H13, LRP6, NOLC1, COMMD4, BTN3A3, TULP3, PRAG1, SUMO2, CENPK, SNX5, ZC3H4, MED29, SMAP1, SLC7A11, HADHA, FAM219A, EMSY, TRERF1,
SPTLC1, KDM5C, ARID4A, JADE3, RAP1GAP, SH3RF2, TOMM40, PPIG, UHMK1, IGF2BP1, RGS20, ARL4C, TMPO, ANP32A, KIF23, FZD6, WWC1, CALM1, EIF4E, CCNL2, UCP2, ASPM, GPATCH4, TXNRD1, ATP1A4

Decreased expression (500):
ABCC3, KYNU, FAM107B, ZBTB20, LPGAT1, RHPN2, SQSTM1, CA12, GPCPD1, CSGALNACT1, SRGAP1, RPS19, FNDC3B, PRKCA, PRKCSH, SLC12A2, CST3, PPIB, MUC5AC, ARHGAP26, BMPR1B, PTGR1, CACNA1D, THSD4, CTSD,
HIP1, TBC1D8, RASAL2, APP, ARHGEF28, MUC5B, R3HDM2, GPATCH8, SBF2, OPHN1, THRB, BRAF, ARFGEF2, RTN4, AGAP1, SUPT6H, NRG1, NCOA3, ERC2, PDE3A, HNRNPC, EFNA5, LPP, BCL2L1, FBXL20,
GPX2, ATXN1, THSD7A, ACSL3, SLC22A3, CDK13, ITGB1, SIPA1L3, BABAM2, PACS1, ITSN2, TNS3, SLC7A5, TAOK3, SMAD2, MRPL13, GLYR1, AFF4, CLPTM1, PATJ, CUX1, PHLPP1, PAPPA, ATXN3, FHIT,
NEDD4, ARPC2, ITGA3, SYNE2, CNTNAP3B, AGR2, AHI1, MORF4L1, FN1, ANXA4, TMSB10, MYADM, IMMP2L, RPS3, AKAP12, GCNT2, FRMD3, KAT6B, SPAG9, GMDS, CLU, ABCC4, CAMK1D, RIN2, EVA1C,
RBM6, BSG, RAP1B, CYB5B, PLCB1, FOSL1, RNF145, UBE2R2, CNKSR3, RACK1, GTF2IRD1, ZFAND6, CP, PDE8A, SPPL2A, ANTXR1, RCOR1, RAPH1, PPM1H, TMTC2, AUTS2, ROCK2, GBE1, SETD5, SLC3A2,
TRPM7, ANKIB1, CUL1, PDLIM5, TLK2, SPPL3, ZNF292, PCED1B, COBL, STK24, LAMB1, PEAK1, KRT7, XRN2, ASAP1, CALU, MYO1D, HUWE1, SHLD1, PPP1CB, MDM2, USP36, TBC1D5, ARL15, STK39,
NUFIP2, GFOD1, PRTG, CRTC3, SSH2, USP9X, VSIG10, EPS8, RPL30, ITGB5, COP1, SLC35F5, MAPK6, TNFRSF10B, RALGAPA1, CLIP2, PLEKHA5, GFPT1, FGA, GPRC5A, CEMIP2, ZNF638, SLTM, RNF213, TGFBR2,
ABR, JPT1, PTPRK, ANKRD30A, DNAJC5, CDS2, TTC28, MLPH, TPM1, CUL5, WDFY3, FRY, RPS11, TFPI, SMARCC1, SCD, RB1CC1, GRAMD1B, NTN4, SNX29, VAPA, BICD1, PPFIBP1, ABCC1, CD44,
ARMH3, APTX, PPP3CA, TANK, FOXK2, IARS2, SLC2A13, AK3, SNRNP200, TTC17, JMJD1C, TPT1, LLGL2, MAP3K13, RPL18, GOLM1, PREPL, PUM1, PSEN1, SLC25A2, SEZ6L2, COG4, FGB, N4BP2L2, FGFR1,
RPS5, ACTR2, LRRFIP2, PLPP1, RPS9, FOXP1, SHANK2, TMEM156, ROCK1, NR1D2, LOC112694756, AATF, DROSHA, PPA2, DOCK9, DNMBP, P4HB, SLC1A5, CYRIB, PGK1, ARSD, SEPTIN6, SPATA7, USP8, MKLN1,
EXT1, METAP2, ZNF331, RSF1, TRIM37, DAPK1, CYSTM1, ATRN, SMURF2, FLVCR1, NFX1, PGAP1, FAM177A1, SRSF4, ZMYND8, CADPS2, PROCR, TAX1BP1, ADIPOR2, RPS29, RASA2, XIAP, GSK3B, USP32, ARFGEF1,
ETF1, SOAT1, SPG11, LDLR, RANBP2, UBE2E1, HP1BP3, UNK, FCGBP, RASEF, VPS50, IQGAP2, COX8A, MFF, KDM3B, HGSNAT, NINL, ZMYM4, JUP, SLC49A4, EEF1D, DYM, EZR, AFF1, XRCC6,
RPS18, LRBA, HBP1, STRN3, NEDD4L, PLOD2, CNOT1, PLAUR, PRRC2C, ITGAV, ALDH3B1, ATG7, NFAT5, CD46, SERINC5, OLA1, CNNM2, MACF1, CFLAR, DPM1, PM20D1, HIPK3, CHD6, PCSK5, FSTL4,
SHISA5, DNMT3A, PTPN2, CTPS2, TOM1L1, TNS4, TRAF3, PRKDC, IGFBP3, RALGAPB, CAMK2D, ADAM17, PLIN4, NQO1, SPTLC2, SEL1L, LMTK2, TM4SF1, SPECC1, PTGS2, NCOA2, CEP290, B4GALT1, FXYD2, FAM135A,
SKIL, PLD3, RANBP17, AKAP9, TRIM33, TRIM16, H1-10, STIP1, LGALS12, PNISR, LRP10, SEPTIN11, ACER3, SDC1, GNPDA1, RRAS2, INO80, BCLAF3, BIRC6, RAB1A, DHX32, TASP1, ABL2, CATSPERB, SCFD1,
WDR75, NIPA1, KDM5B, SFTPA2, PTPRF, REV1, RPSA, DAZAP2, TRA2A, DLGAP4, EIF4G3, TNFSF15, TMED9, MARCKS, COXFA4, VAMP2, FAT1, SMIM14, TRMT112, ASCC3, FTH1, RPN2, ANKH, LAPTM4B, UBR2,
ARHGAP12, SLC22A23, PPIA, ATG10, WDR41, PITPNA, SLC38A1, GNB5, CHGB, SEC23A, RPL8, PCBP2, NAP1L1, EPN2, IREB2, STXBP1, TOM1L2, PLOD1, UBE2V2, WDR59, BCLAF1, TPD52, PKM, WDR20, FTSJ3,
PDIA4, RNF19A, G6PC3, TBL1XR1, SLC45A4, STAM2, RRBP1, PCCA, RETREG3, SRRM1, TM9SF2, PCNT, CCDC186, CCS, ATP2B4, SPRED1, OGA, RPS16, GRAMD1A, HLA-DMB, SMOC1, AMBRA1, RFX7, SIGMAR1, KIF13A,
PER2, SLC25A37, LMBR1, ABCD3, ERRFI1, SLC4A4, RALY, ALPK2, SF3B2, MPZL1, KIFBP, SANBR, TCTN3, TSG101, TENT2, UROS, KLHL5, ECH1, HDLBP, PRKAA1, RTN4RL2, FBXL17, NCOA6, RB1, PCYOX1,
NUCKS1, IBTK, MACO1, DSTYK, CCSER2, FUBP3, CAPZA2, CPEB2, AARS1, SLC30A9, FPGS, PIK3CB, SBNO1, DARS1, RARS1, AVPI1, EEF1A1, MEGF8, RBM5, ZFAND5, WIPF1, ABHD12, RESF1, GPRC5C, SLC39A14

Set: A549_Valproic acid sodium salt_10µM_24h
Valproic acid sodium salt 10µM perturbation in A549 cell line at 24h timepoint (Sci-Plex)
